Gene set: CPC006 SKMEL28 6H-chemistry 2804-10.0
Species: Homo sapiens
Database: Enrichr library LINCS L1000 Chem Pert
Set type: genes differentially expressed after treatment with a drug or compound
Resource: https://clue.io/

Up-regulated or higher (127):
- AAK1 (AP2 associated kinase 1)
- ADCY2 (adenylate cyclase 2)
- ADH5 (alcohol dehydrogenase 5 (class III), chi polypeptide)
- ADSL (adenylosuccinate lyase)
- AGO2 (argonaute RISC catalytic component 2)
- AKR1C3 (aldo-keto reductase family 1 member C3)
- ALDH18A1 (aldehyde dehydrogenase 18 family member A1)
- AMDHD2 (amidohydrolase domain containing 2)
- ANKRD12 (ankyrin repeat domain 12)
- ANP32A (acidic nuclear phosphoprotein 32 family member A)
- AP2S1 (adaptor related protein complex 2 subunit sigma 1)
- APEH (acylaminoacyl-peptide hydrolase)
- APOE (apolipoprotein E)
- APPBP2 (amyloid beta precursor protein binding protein 2)
- AQP1 (aquaporin 1 (Colton blood group))
- ARHGAP19 (Rho GTPase activating protein 19)
- ARHGAP22 (Rho GTPase activating protein 22)
- ARHGAP33 (Rho GTPase activating protein 33)
- ARHGAP35 (Rho GTPase activating protein 35)
- ARL6IP1 (ARL6 interacting reticulophagy regulator 1)
- ASAH1 (N-acylsphingosine amidohydrolase 1)
- ASMT (acetylserotonin O-methyltransferase)
- ASRGL1 (asparaginase and isoaspartyl peptidase 1)
- ATP1A1 (ATPase Na+/K+ transporting subunit alpha 1)
- ATP6V1E1 (ATPase H+ transporting V1 subunit E1)
- AURKA (aurora kinase A)
- BAP1 (BRCA1 associated deubiquitinase 1)
- BCL6 (BCL6 transcription repressor)
- BCLAF1 (BCL2 associated transcription factor 1)
- BSPRY (B-box and SPRY domain containing)
- C11orf71 (chromosome 11 open reading frame 71)
- C5 (complement C5)
- CARMIL1 (capping protein regulator and myosin 1 linker 1)
- CASKIN2 (CASK interacting protein 2)
- CBFA2T2 (CBFA2/RUNX1 partner transcriptional co-repressor 2)
- CCDC144A (coiled-coil domain containing 144A)
- CCDC59 (coiled-coil domain containing 59)
- CCDC81 (coiled-coil domain containing 81)
- CCL25 (C-C motif chemokine ligand 25)
- CD44 (CD44 molecule (IN blood group))
- CD93 (CD93 molecule)
- CDH3 (cadherin 3)
- CEP104 (centrosomal protein 104)
- CGREF1 (cell growth regulator with EF-hand domain 1)
- CHD8 (chromodomain helicase DNA binding protein 8)
- CHML (CHM like Rab escort protein)
- CLN3 (CLN3 lysosomal/endosomal transmembrane protein, battenin)
- CNTN1 (contactin 1)
- COPZ2 (coat protein complex I subunit zeta 2)
- CORO1A (coronin 1A)
- DDX28 (DEAD-box helicase 28)
- DICER1 (dicer 1, ribonuclease III)
- DKK3 (dickkopf Wnt signaling pathway inhibitor 3)
- DNAJB4 (DnaJ heat shock protein family (Hsp40) member B4)
- DSG2 (desmoglein 2)
- DVL1 (dishevelled segment polarity protein 1)
- EDEM3 (ER degradation enhancing alpha-mannosidase like protein 3)
- EHD1 (EH domain containing 1)
- EN1 (engrailed homeobox 1)
- EP300 (EP300 lysine acetyltransferase)
- ERLIN1 (ER lipid raft associated 1)
- ESR1 (estrogen receptor 1)
- ETV2 (ETS variant transcription factor 2)
- FBXO9 (F-box protein 9)
- FOSL2 (FOS like 2, AP-1 transcription factor subunit)
- FOXC2 (forkhead box C2)
- GPR107 (G protein-coupled receptor 107)
- GPR22 (G protein-coupled receptor 22)
- GRIK1 (glutamate ionotropic receptor kainate type subunit 1)
- GUCA1B (guanylate cyclase activator 1B)
- H4C4 (H4 clustered histone 4)
- HAUS5 (HAUS augmin like complex subunit 5)
- HEMK1 (HemK methyltransferase 1, mitochondrial release factors N(5)-glutamine)
- HNF4G (hepatocyte nuclear factor 4 gamma)
- HOMER2 (homer scaffold protein 2)
- HSP90B1 (heat shock protein 90 beta family member 1)
- HSPA1L (heat shock protein family A (Hsp70) member 1 like)
- IGFBP1 (insulin like growth factor binding protein 1)
- IGHM (immunoglobulin heavy constant mu)
- ITGB3 (integrin subunit beta 3)
- KCNJ3 (potassium inwardly rectifying channel subfamily J member 3)
- KDM4A (lysine demethylase 4A)
- KIAA0485
- KSR1 (kinase suppressor of ras 1)
- LAP3 (leucine aminopeptidase 3)
- MAP2K2 (mitogen-activated protein kinase kinase 2)
- MEIS3P1 (Meis homeobox 3 pseudogene 1)
- MNAT1 (MNAT1 component of CDK activating kinase)
- MTMR7 (myotubularin related protein 7)
- NABP1 (nucleic acid binding protein 1)
- NBR1 (NBR1 autophagy cargo receptor)
- NCR3 (natural cytotoxicity triggering receptor 3)
- NOS3 (nitric oxide synthase 3)
- NOTCH1 (notch receptor 1)
- NPHP4 (nephrocystin 4)
- NREP (neuronal regeneration related protein)
- NTRK2 (neurotrophic receptor tyrosine kinase 2)
- ODR4 (odr-4 GPCR localization factor homolog)
- P4HA2 (prolyl 4-hydroxylase subunit alpha 2)
- PHGDH (phosphoglycerate dehydrogenase)
- PKP3 (plakophilin 3)
- POLE2 (DNA polymerase epsilon 2, accessory subunit)
- POLG2 (DNA polymerase gamma 2, accessory subunit)
- PPCDC (phosphopantothenoylcysteine decarboxylase)
- PPP1R7 (protein phosphatase 1 regulatory subunit 7)
- PRCP (prolylcarboxypeptidase)
- PTK2B (protein tyrosine kinase 2 beta)
- PTMA (prothymosin alpha)
- RAD50 (RAD50 double strand break repair protein)
- RBM15B (RNA binding motif protein 15B)
- RSU1 (Ras suppressor protein 1)
- SLC27A3 (solute carrier family 27 member 3)
- SUB1 (SUB1 regulator of transcription)
- SYK (spleen associated tyrosine kinase)
- TAF1A (TATA-box binding protein associated factor, RNA polymerase I subunit A)
- TBC1D1 (TBC1 domain family member 1)
- TCP10L3 (t-complex 10 like 3 (pseudogene))
- UBE2C (ubiquitin conjugating enzyme E2 C)
- UBQLN2 (ubiquilin 2)
- UTP14A (UTP14A small subunit processome component)
- WDR7 (WD repeat domain 7)
- XK (X-linked Kx blood group antigen, Kell and VPS13A binding protein)
- ZNF586 (zinc finger protein 586)
- ZW10 (zw10 kinetochore protein)
- ZWILCH (zwilch kinetochore protein)
- ZWINT (ZW10 interacting kinetochore protein)
- ZXDC (ZXD family zinc finger C)

Down-regulated or lower (74):
AOAH, DCAF8, ADGRE5, BTRC, KLHL23, CNOT8, ATP8B2, ADRB3, CLSTN1, BLVRA, CYP1A1, ZNHIT3, LOC1720, ASAP3, ARFRP1, NRP1, ADK, LTK, BCL7A, EYA2, IGFBP6, CNOT6, BNIP3L, FGFR3, CDC5L,
ZNF79, CNTNAP1, CHRD, CTNNA1, ZZEF1, GATA3, DHRS2, ACSBG1, CFAP68, CRIPT, ACKR4, DZIP1, CCDC33, DCAF6, SUV39H1, ITFG1, IL16, LINC00574, ACTB, NALF2, ADAM3A, CD69, B4GALT7, DDX47, ZSCAN16,
SCARB1, COPE, DENND3, PTGS1, ZYX, FOXG1, SKIC2, BOP1, DAXX, EFCAB14, ZNHIT2, ZNF783, EAF2, APRT, ZSCAN12, ZNHIT6, ZNF821, FBXO11, DKC1, PSMB10, TBC1D31, PCM1, SLC30A4, RAE1
